# GSE142210 2 V 6 PANOBINOSTAT HUMAN

Organism: Homo sapiens
Source: Enrichr library RummaGEO DrugPerturbations 2025
Set type: genes differentially expressed after treatment with a drug or compound
Resource: https://rummageo.com/

Up-regulated or higher (1066):
A2M ABCB9 ABCC2 ABCG2 ABHD13 ABI2 ABITRAM ACAD8 ACADM ACOT8 ACP2 ACSL5 ACSS1 ACTR2 ACTR6 ACVR2A ACVR2B ACVRL1 ADAM10 ADAM22 ADAMTS12 ADAMTS9 ADH5 ADPGK AFG1L
AGL AGO2 AGO4 AGPAT3 AGPAT5 AHRR AK6 AKR1B10 AKR1C1 AKR1C2 AKR1C3 ALDH3A2 ALG2 AMIGO3 AMPD3 ANGEL2 ANGPTL4 ANKMY2 ANKRD10 ANKRD13C ANKRD40 ANKRD46 ANKRD49 ANKRD52 AP1S1
AP5M1 AP5Z1 APH1B APOL1 APP AQR ARB2A AREL1 ARHGAP18 ARID3B ARL10 ARL5B ARLN ARPC3 ARRDC3 ARRDC4 ARV1 ASAH1 ASF1A ASTE1 ATAD1 ATE1 ATF6B ATG16L1 ATG16L2
ATG7 ATL2 ATP10D ATP11C ATP2C1 ATP5MC2 ATP6AP2 ATP6V0A1 ATP6V1G2 ATP7A ATP9B ATXN1L ATXN7L3 ATXN7L3B AVL9 B2M B3GAT3 B4GALT3 B4GALT6 B4GAT1 BAHCC1 BAK1 BAMBI BBS10 BCAT2
BCL2L11 BCL2L2 BDH2 BDKRB2 BECN1 BFAR BGLAP BIN1 BIN3 BIVM BMF BMP1 BMP2 BORA BRK1 BST2 BTBD1 BTG2 BTN3A1 BTN3A2 BTN3A3 BTRC C11orf71 C12orf76 C14orf132
C1GALT1C1 C1orf52 C1QTNF6 C1R C1S C21orf91 C2orf69 C4A C5orf15 C5orf22 C6orf120 CAMSAP2 CANT1 CARD10 CARD16 CARD8 CARNMT1 CASP1 CASTOR1 CATSPERT CBFB CC2D2A CCDC102B CCDC191 CCDC194
CCDC28B CCDC90B CCN4 CCNG1 CCNL1 CCNL2 CCNT1 CCNT2 CCPG1 CD109 CD33 CD63 CD7 CD74 CDC37L1 CDC40 CDC42SE1 CDC42SE2 CDK17 CDK20 CDK5R2 CDKN1B CDS2 CELF1 CEMIP2
CEP43 CEP85 CES1 CES2 CFAP298-TCP10L CFAP300 CFAP70 CFAP73 CFH CFI CHI3L1 CHMP1B CHPF2 CHSY1 CIAO2A CKMT1A CLDN12 CLDND1 CLIP4 CLN5 CLPX CMTM3 CMTM4 CNOT6L COA5
COASY COG7 COL1A1 COL1A2 COL3A1 COL5A1 COL5A2 COLEC12 COMMD2 COMMD6 COPS5 COX10 COX16 COX7C CP CPOX CPQ CREBRF CROT CRYGS CSNK1D CSTF3 CTBS CTSC CTSO
CX3CL1 CXCL10 CYB561D1 CYBRD1 CYP26B1 CYP4V2 CYTH4 DARS2 DAZAP2 DCAF17 DCAF7 DCN DCP1B DCP2 DCUN1D1 DCUN1D4 DDAH1 DDHD2 DDX17 DDX39B DDX3Y DDX49 DDX5 DDX60 DEDD
DEGS1 DENND1B DENND6A DENND6B DERL2 DERPC DGLUCY DIPK2A DIXDC1 DNAJB14 DNAJC10 DNAJC16 DNAJC27 DNASE1L1 DOT1L DPAGT1 DPM3 DPP8 DPY19L3 DPY19L4 DRAM1 DRAM2 DSC3 DUSP22 DUSP5
DYDC2 DYNC2H1 DYNLT2 DYRK2 E2F6 EDEM2 EDEM3 EDRF1 EEF1A1 EFNA1 EFR3A EGR1 EGR2 EID1 EID2B EIF1AD EIF3E EIF4B EIF4E2 EIF4EBP2 ELL2 EMC3 ENTPD4 ENTPD6 ENTPD7
ENTREP3 EPDR1 EPHA4 EPM2AIP1 ERAP2 ERMP1 ERRFI1 ERV3-1 ETNK1 EVA1C EXOC2 EXT2 FAM110D FAM133B FAM174A FAM199X FAM219B FAM234B FAM3C FAM43A FANCL FASN FASTKD5 FBN1 FBXL2
FBXO44 FBXO46 FIMP1 FKBP10 FLRT2 FLVCR1 FMC1-LUC7L2 FMO4 FOS FSAF1 FUCA1 FZD2 FZD5 FZD6 GABRB3 GABRE GALE GALNS GALNT15 GAREM1 GBA1 GBA2 GBP1 GBP2 GCLC
GCNT2 GET1 GGT7 GIGYF1 GINM1 GKN1 GLB1 GLB1L GLMN GMFB GNG11 GPAT3 GPCPD1 GPD2 GPHRA GPNMB GPR137B GPR157 GPR3 GPSM3 GSTM2 GSTO1 GTF2H2C GVQW3 H1-2
H2AC6 H2BC15 H2BC21 H2BC5 H3-3B H3C13 H3C7 H4C15 HAP1 HARS1 HCAR2 HDAC1 HECTD2 HEXA HGSNAT HIPK3 HLA-A HLA-DMB HLA-DRB1 HLA-DRB3 HLA-F HMGXB4 HNMT HNRNPDL HOXA1
HOXC11 HOXD8 HS2ST1 HS3ST1 HSD17B2 HSPB3 IER2 IER3IP1 IFI16 IFI44 IFI44L IFIH1 IFIT2 IFIT3 IFNAR1 IFNGR1 IFNL2 IFT46 IFT70A IFT70B IGF2BP3 IL10RB IL15RA IL1B IL1RAP
IL4R IL6 INAFM2 ING4 INO80D INTS13 INTS14 INTS3 INTS8 IPPK IQGAP2 IRAK2 ISG20L2 ISOC1 ISY1-RAB43 ITFG1 ITGA4 ITGA5 ITGA8 ITGB8 ITPRID2 KBTBD8 KCNE4 KCNH8 KCTD10
KCTD12 KDM3A KDM4D KDM7A KIF16B KIF5A KIF9 KIFAP3 KIN KIT KLF10 KLF11 KLHDC3 KLHDC8B KLHL15 KLHL28 KMT5C KPNA5 KRIT1 KYNU L3MBTL2 LAMA4 LAMTOR3 LBR LEF1
LEPROT LETMD1 LGALS3BP LHFPL6 LIMA1 LLGL1 LMAN2L LMBR1L LMF1 LNP1 LNPEP LONRF1 LPAR6 LRIG3 LRRC40 LRRC8C LSM11 LSM8 LYPLA2 LYSET LYSMD1 M6PR MAGEA2B MAN1B1 MAN2A1
MANBA MANEA MANEAL MAP3K13 MAP3K8 MAPDA MAPK12 MARCKSL1 MAT2A MAT2B MATCAP1 MAZ MCCC1 METTL21A METTL4 MFAP3 MFSD8 MGAT4B MGST2 MIB1 MICB MIDN MIER1 MIER3 MIGA1
MIGA2 MINK1 MIPEP MIURF MKLN1 MKNK2 MKRN2OS MLKL MLLT11 MMACHC MMD MMP3 MOCS3 MORF4L1 MPPE1 MPZL3 MRPL50 MT1B MT1E MTCH2 MTERF1 MTFR1L MTHFD2L MTMR6 MTMR9
MTRF1 MTURN N4BP2L2 NAALAD2 NAB1 NAPEPLD NAPG NBPF26 NCBP2AS2 NCR3LG1 NCSTN NDUFA5 NECTIN3 NEK3 NEK7 NFKBIZ NHLRC3 NID1 NIPSNAP3A NLRP6 NOP53 NOTCH2NLC NPEPPS NPSR1 NR4A1
NRAS NRBP1 NREP NUDT19 NUFIP2 NUTM2B OAS1 OCIAD1 OGFRL1 OR2AG2 OR5A2 OSBPL7 OSGIN2 OSMR OSTC OSTM1 OTUD3 OXCT1 P3H2 P4HA1 PACRGL PARD6B PARP14 PARP9 PBX2
PCDH18 PCDHB16 PCDHB9 PCDHGA10 PCOLCE PCYOX1L PDE7A PDGFD PDGFRB PDHX PDIK1L PDK4 PDPK1 PEX11B PEX13 PEX3 PFDN6 PFKFB3 PFKM PGAP4 PGM1 PGM2L1 PHC3 PHLPP2 PHOSPHO2
PHTF2 PIANP PIGC PIGK PIGM PIGT PIGU PIK3C3 PIK3R3 PIP4K2B PIR PISD PITPNM2 PKDCC PLAC9 PLCXD2 PLEKHA1 PLEKHA8 PLEKHJ1 PLIN2 PLPP1 PLPP6 PLSCR4 PM20D1 PNKD
PNRC2 POC1B-GALNT4 POFUT2 POLK POLR1D POLR1H POMK PON2 POT1 POU5F2 PPA2 PPCS PPP1CA PPP1R11 PPP1R3B PPP2R1B PPP4R4 PPT1 PPT2 PRCP PRKAA1 PRKAB2 PRKAR1A PRKAR2A PRMT6
PROS1 PRPF38A PRR13 PRR14L PSEN2 PSPC1 PTBP2 PTEN PTGR3 PTHLH PTPN4 PTPRA PTPRE QTRT2 RAB12 RAB13 RAB18 RABEPK RABL6 RAD17 RAMAC RARB RBBP4 RBL2 RBM12B
RBM4B RBMXL1 RCE1 RCHY1 REEP3 REEP5 REL RELCH RETREG2 RFXAP RGMB RGPD8 RGS17 RGS2 RHOB RICTOR RIDA RMDN3 RNASE4 RNASEH2A RNF121 RNF138 RNF139 RNF167 RNF19A
RNF217 RNF44 RPIA RPL13A RPL17-C18orf32 RPL27A RPL31 RPL34 RPN2 RPRD1A RPS25 RPS3A RRAGB RREB1 RSL24D1 RTP4 RUNDC3A RXYLT1 S1PR3 SAMD8 SAMD9L SAMTOR SCFD2 SCG2 SCGB1D1
SCML1 SCML2 SCYL3 SDC4 SDF2 SDHD SEC11A SEC14L2 SEC23IP SECISBP2 SELENOP SELENOT SEMA3A SEMA4C SEMA6D SEMA7A SENP2 SERPINA1 SERPINE1 SERTAD1 SERTAD3 SESTD1 SFT2D1 SGCE SGK1
SHLD3 SHPRH SIAE SINHCAF SLC10A3 SLC11A1 SLC11A2 SLC17A5 SLC20A1 SLC22A5 SLC25A12 SLC25A13 SLC25A14 SLC25A15 SLC25A24 SLC26A6 SLC30A5 SLC30A9 SLC35A1 SLC35A3 SLC35C1 SLC35D1 SLC35F5 SLC36A1 SLC38A9
SLC39A1 SLC46A3 SLC5A6 SLC67A2 SLC71A2 SLC7A6 SLC9A8 SLC9A9 SMARCA5 SMARCAD1 SMIM13 SMIM26 SMIM30 SMPD1 SNAP25 SNAPC1 SNRPB2 SNX11 SNX16 SOCS4 SOX8 SPA17 SPARC SPART SPATA2
SPG7 SPIN2B SPIN3 SPIN4 SPRED1 SPRY4 SPRYD4 SPTLC1 SQOR SRPX2 SRSF3 SSBP2 ST3GAL1 ST3GAL5 ST3GAL6 ST6GALNAC6 ST7L STEAP2 STK35 STK36 STK4 STOM STRADB STX3 STXBP2
SUCO SUMF1 SYBU SYCP2 SYNJ2BP SYP SYPL1 SYSRN TAF11 TAF2 TAGLN TAPBP TAPBPL TARBP2 TAS2R19 TBC1D13 TBCC TBCEL TBCK TBK1 TBP TCAP TCIM TCTA TDG
TDO2 TENT2 TENT5C TET2 TET3 TEX264 TFAM TGFBR2 TGFBR3 THADA THAP5 TIFA TIGAR TIGD1 TIGD7 TLR3 TLR4 TLR6 TM2D1 TM2D3 TM7SF3 TM9SF2 TM9SF3 TMBIM4 TMBIM6
TMED10 TMED5 TMEM100 TMEM106B TMEM121B TMEM127 TMEM138 TMEM161B TMEM165 TMEM167A TMEM198 TMEM208 TMEM223 TMEM234 TMEM267 TMEM39A TMEM41A TMEM59 TMEM60 TMEM64 TMEM67 TMEM68 TMEM87A TMEM87B TMEM9B
TMTC3 TMUB2 TMX1 TMX3 TMX4 TNFAIP3 TNFRSF11B TNFRSF14 TNFRSF21 TNFSF18 TNIP3 TOP2B TOR2A TP53INP1 TP53RK TRA2A TRAF4 TRAF5 TRAFD1 TRAPPC14 TRAPPC2 TREM1 TRIB1 TRIB2 TRIM21
TRIM38 TRIM52 TRMT10C TRPC1 TRPM7 TRUB1 TSEN2 TSHZ1 TSPAN12 TSPAN17 TSPAN6 TTC13 TTC17 TTC32 TTC33 TUG1 TULP3 TUSC2 TVP23B TVP23C-CDRT4 TXN2 TXNDC12 TYW2 U2AF1 UBD
UBE2D3 UBTD2 UFL1 UNC13A UQCC1 UQCC6 UQCRB USP12 USP28 USP29 USP38 USP50 UXT VAMP2 VANGL1 VASH1 VCAM1 VEGFA VGF VGLL4 VIPAS39 VIT VPS13C VPS25 VPS26B
VPS36 VTA1 WASHC5 WDFY2 WDR59 WEE1 WHR1 WNT5A WSB1 XKR8 YIPF6 YRDC ZBED11 ZBED5 ZBED8 ZBTB26 ZBTB39 ZBTB41 ZBTB46 ZBTB6 ZC3H12A ZCCHC2 ZCCHC3 ZDHHC18 ZDHHC2
ZDHHC5 ZDHHC6 ZFP36 ZIM3 ZKSCAN4 ZKSCAN5 ZNF112 ZNF117 ZNF12 ZNF135 ZNF17 ZNF226 ZNF24 ZNF263 ZNF286A ZNF302 ZNF32 ZNF33B ZNF425 ZNF48 ZNF493 ZNF512 ZNF512B ZNF548 ZNF586
ZNF597 ZNF599 ZNF629 ZNF644 ZNF655 ZNF680 ZNF726 ZNF737 ZNF738 ZNF776 ZNF780B ZNF789 ZNF805 ZNF91 ZNF92 ZUP1

Down-regulated or lower (1264):
HAGH, SLC38A1, ADAT1, PDCL, GTF2A1, FADS2, EHD4, PYCR1, OR6C74, RAB5A, PDZD7, TCEAL6, EGFR, SH3BGRL, DNAJB6, OGDH, EXO1, CRISPLD2, WDR26, NCLN, ANXA1, MYO10, NAP1L4, YWHAG, ASAP1,
SRXN1, MMP12, GPD1L, KATNB1, KRT81, GPAA1, CA2, PHGDH, FEN1, CCNC, R3HDM1, IDH2, PTK2, MRPL13, CPSF2, ISYNA1, BMP2K, USB1, SQLE, PAPOLA, LACTB, TLE1, PRPS2, COPG2, C11orf98,
JOSD2, SCARB1, CYTH3, TNKS, PDXK, POGLUT1, NCOA3, DOCK6, EFHD1, SARM1, HDAC8, SLC30A3, SLC25A19, CEP104, PYGB, CRIM1, SLFN5, ACOT13, SLC3A2, STRBP, CALD1, SMU1, GTF3A, DNAJC2, TEDC2,
UTS2B, TUBB6, FANCB, PDSS2, SRMS, MCU, ENC1, CNN1, FAM114A1, DNAJC5, KLHDC10, SLC27A1, CORO1C, TRIM2, SNX19, ILDR2, DPYSL5, PRKAR2B, HGH1, XPOT, ZNF488, DPY19L1, POLD1, PDLIM3, GMPPB,
KIF20B, ARHGAP1, RFC2, WSB2, BYSL, GSTP1, IPO11, CHAF1B, DSN1, CENPU, KCNG1, CFAP20, TMEM54, PTN, UBE2N, PEX19, RTCA, BAG3, ZNF28, SLC45A3, PITPNB, CLU, VTI1B, DBNL, RPS15,
MAP3K14, COQ5, PDZD2, MAGED1, CALM3, LZTS1, ATAD3A, KLF6, SCD, PTPRG, MAP1LC3B2, LUM, CREBL2, MCM5, HNRNPA3, PYGL, GLYAT, QSOX2, TFDP2, XRCC2, ECT2, NUDT4, SYF2, NATD1, GALK2,
PLOD1, UBALD2, ACOT7, ACACA, ABAT, NFS1, MNAT1, CCDC3, STC2, DYNLL2, GNB5, PTBP1, RRAD, TMCC3, DERL1, THY1, AP3M1, NPC1, GDAP2, KAT6A, WASF3, CDYL2, SLC66A3, STIL, PRAG1,
ZER1, ANKRD39, EARS2, TUBG1, ESD, ULBP3, TSPAN4, MPV17L2, HSDL2, BRIX1, ZDHHC20, LGALS1, PHAF1, DHFR, KDELR3, RGMA, TOMM34, CHERP, JDP2, GABARAPL1, ERLIN2, SLC25A15, NOLC1, YARS1, SPRY3,
IGF2BP2, LTN1, TGFB2, CCDC61, MYBL2, GSK3B, SLC2A13, CUL5, SOD1, PDE2A, NUP54, C3, PHOSPHO1, BMERB1, RIMOC1, AMDHD2, PNPT1, GPR176, DHRS2, SLC16A7, SMAD5, ATPAF1, GRAMD2B, ELF2, TPM4,
DOK7, TRAM2, SGPL1, CLTA, MAGI1, SLC39A9, AMPH, SREBF2, NMT2, SDHA, SAMHD1, RNPEP, MAP2K2, USP17L15, APPL2, STBD1, ELOF1, PEX26, KIAA2013, FAM89A, MCUR1, IREB2, NUB1, SAPCD2, EMD,
MTAP, RYBP, CHEK2, DNAL1, CCT2, CMSS1, ELOVL5, GTF2E2, PSMD3, IQSEC1, TMEM47, RFK, UNC45A, DCXR, EPS8, FLII, MDK, PAICS, SPAG1, SNAP47, SENP5, CALM2, ACTG1, SECISBP2L, NUP50,
PLBD2, TUBB2B, CCDC93, MINDY3, ERFE, SLC25A42, TNRC6A, MAP1B, NGFR, HSD17B10, SLC35F6, CFH, ZFP1, UBE2V1, DIRAS1, KIAA0513, CST7, TENM3, SZRD1, CPM, PTPN23, SLC25A11, GOLGA1, ABHD18, BRI3BP,
HKDC1, CLINT1, RANGAP1, TLCD4, VOPP1, FSTL1, TMEM248, TOR1AIP2, EIF3A, PELI1, AKR1A1, FOXP4, BOP1, TARDBP, SESN3, NLN, ANP32E, VPS35, LMO7, FSTL3, CD2AP, RBPJ, ERGIC2, RBM18, CAB39L,
CCNA1, SLX9, TPRA1, ACAA1, TMEM160, NIBAN1, HMGXB3, NUS1, GARRE1, MMP1, FUS, EDIL3, CENPM, ANKFY1, MYO1D, TUSC3, GLO1, PPIP5K2, HAUS2, PDIA4, BDNF, COMT, GTF2H3, SNRPD3, ENTR1,
TUBA1C, QDPR, TXNRD1, SH3D19, EDEM1, GOPC, XPO6, FNBP1L, DOHH, NUDCD1, PDE4DIP, UBASH3B, LDLR, LMBR1, ITGAV, CACFD1, MTRR, NEK9, MAPK6, CLASP1, KIAA1191, CERS1, NAA50, TMEM185B, PARPBP,
BICRAL, ATF3, C16orf95, MCM3AP, EI24, FOXN3, OSBPL3, PNMA2, CARS1, APOLD1, VCY1B, UBE2F, ATPSCKMT, MLLT1, RBFOX2, GNB4, DHX9, RMND5A, SH3BGRL2, TXNIP, AARS1, ANKS6, WARS1, CHTF18, KIDINS220,
POLA1, ARPP19, CACUL1, GPR180, PLS3, FAM168B, GOLM1, CDC20, DGCR6L, UBR3, SPOCK1, SRPK2, MED29, CLCN4, IDI1, PLD2, GPAT4, DNTTIP1, GARS1, SMG5, SLC6A8, EIF4H, RALGAPA2, EVI5, ZDHHC17,
EFL1, TIPARP, ARF4, PEX5, YBX1, DCTN1, MTPN, SLC25A39, G3BP2, SLC41A1, PRDX3, ZBTB18, FOXO3, SGTB, SLC35E2B, SLC6A6, USP32, TPGS2, KIF5C, LATS1, CMTR2, SH3GLB2, LOC112694756, COPS3, CRELD2,
CAVIN1, ENTPD5, GRPEL1, SLC4A8, GINS4, SMC1A, GNPNAT1, HNRNPUL2, CHORDC1, HSP90B1, NPL, SLC1A4, NCAPG, ASRGL1, CSNK2A2, STK24, CLSPN, ABTB3, EIF5AL1, C1QL1, DNMBP, ORC3, ZCCHC9, EDNRA, HDHD2,
DDIT4, MTIF3, CDK6, NRG1, KNTC1, GOLGA3, FASN, OSBPL6, SEC23A, FAM177A1, POLR1A, RIPOR1, SCARB2, FLNB, TSPAN3, ARHGEF2, AP1B1, ELOVL1, TAX1BP1, CD83, EPS15, APLF, RNASEH2A, CCP110, AKR7A2,
TSLIG3A, ATP6V0E2, CSRP1, QKI, KLHL7, JKAMP, TCP11L2, GLYR1, SLC16A1, RSBN1L, TUB, MSANTD3-TMEFF1, UHMK1, SNRPA1, NOC2L, CEP19, EXTL3, BLTP2, UBR5, NUPR1, OXSR1, RB1CC1, DHTKD1, RIOK3, RALGAPA1,
SGMS1, SLC16A9, MID1IP1, INIP, SLC10A7, TTK, LPIN1, SAFB2, DHCR24, MBTPS1, PNPLA3, ZNF697, ATOSA, MOB3A, TMEM245, TMOD2, GINS3, JPH1, DUSP4, KDM1A, USP54, FBXO17, ITGB1, IQCK, HSP90AA1,
RASAL2, SLC1A3, ITGAE, KDM1B, PSMA2, TBC1D16, NCK2, ARPC1B, SLC25A10, DEK, CERS6, FAF2, INHBA, PCGF5, CDK2AP2, NFE2L1, SCYL1, RHOQ, GMDS, EIF4EBP1, GRAMD4, TRMT61A, MIMS2, METTL26, DIAPH3,
GXYLT1, FTL, DCBLD2, HAT1, NQO1, AMOTL2, UBQLN2, PIK3C2A, UBL4A, OSBP, CKAP5, MMGT1, GJA1, PNPLA2, SBDS, LRBA, DUSP19, GNPDA2, OSBPL11, ZNF766, ABHD17A, PLIN4, SSBP3, VCPIP1, MINDY2,
LDLRAD3, PALLD, TONSL, RIC1, RPS6KA3, DYM, HEBP1, PGRMC1, BCAT1, NCAPG2, EIF3J, PKM, UNC119, PRKACB, YWHAQ, TTC4, TBCD, POLR2E, WIPI1, HMGCS1, NKAPD1, WDFY1, ATAD2, STAM, DAAM1,
EIF3C, SCARF2, PINK1, BASP1, PCK2, ARHGAP21, PICALM, AVEN, STARD10, ATP8B1, TMEM259, ZNHIT6, TMEM41B, C19orf25, FEM1B, SEPTIN4, AGTPBP1, UBE2S, E2F1, SLC7A5, TCF19, TUBB3, FDX1, LRRC58, ARMC1,
EEFSEC, NKAIN1, LAP3, CALML4, KIF1B, HEG1, FUBP1, MICAL2, MASTL, TCF7L1, TWSG1, MAP7D1, INSIG1, CLN6, RHEB, MICU1, ABHD4, C8orf33, U2SURP, RAB44, ITGB3, LDHA, JUN, FAM220A, SWAP70,
PIP4K2A, CDKN3, TMEM97, TTL, RRP7A, CDON, RECQL4, PKIA, VPS72, TJP1, SLC1A5, MVD, UBE4B, FRS2, FCSK, MN1, SELENOO, CAPN5, RPS6KA5, TPD52, ADRA2B, BNIP3L, GRB10, TSPAN33, KDM5A,
MSTO1, HAUS7, AMOTL1, CUL4B, POTEF, CEP126, SEPTIN11, SNN, ANKRD1, ZNF761, ASNS, PAPSS2, STAT1, NRXN2, GOSR2, PPME1, NPHP4, DDR2, FAM47E-STBD1, FAM111B, TUBA1A, GDNF, PLOD2, TYMS, ATF4,
NT5M, LRIG1, COX19, COG5, TAC4, FANCE, CDC37, JCAD, LIN54, SSNA1, CA5B, NR1D2, GPRC5A, ANKIB1, PDZD8, PACSIN3, SOAT1, KIAA0930, ACER3, AMIGO2, CNKSR3, SBK1, MTUS1, TCIRG1, AJUBA,
PIGBOS1, B4GALT5, CKS1B, ARHGEF18, TUBB4A, PPM1E, ZW10, UBE2E3, IPO7, ULBP1, HM13, TBL1X, PIK3CB, CADM1, DHDDS, THOC7, TPCN1, KCNK1, ABHD8, CLTCL1, ADGRG1, ASCC3, DFFA, PRUNE1, MAPK9,
NT5E, USP47, REPS1, CTPS1, CDK19, KLHL5, CAPZA2, MCAM, TSC22D2, ORMDL3, HAUS4, CCSAP, MTRF1L, KRT18, ASPNAT, FBXW5, TOMM5, BTG3, MCOLN1, NSMF, RTN4, HOMER2, YPEL2, PELI3, ASPHD2,
MRPS27, RCN3, ARHGAP22, CAB39, MKRN1, IPO5, OAZ1, MPHOSPH10, TSLIG3B, NTMT1, LONP2, KMT5B, CENPI, PCTP, SAE1, SEC22B, MCFD2, AP2B1, REEP1, MVB12A, MUSK, MAP3K7, BICC1, DHCR7, EVI5L,
CDC6, RAB1A, ILRUN, RPAP3, GRIPAP1, TSC2, NCEH1, LRIF1, UST, MMP13, PRELID1, RAB31, TUBB, YWHAB, ZNF480, RAP1GAP, KIAA1671, PFKP, TINAGL1, ORC6, KIF21B, ANAPC11, VIM, TACR1, THUMPD1,
CLIP2, GLIPR2, GOLPH3, S100A9, PTGR1, ISM1, NRIP1, SORBS1, XPO4, RUVBL2, RAB1B, UBALD1, BLM, SBF1, ZNF813, PSMD11, PPFIA1, GALNT10, TUBB2A, POFUT1, LARP6, SNTA1, SETD7, TUBA4A, FAM120A,
YEATS2, P2RX7, DPYD, MBNL1, KLC1, PTMA, FMNL2, MYH9, ACTR1B, ARL15, MVK, KCTD5, USP14, SIK3, SAR1A, BRCA1, CCDC85B, THAP10, CDCA7L, H1-0, RIMS3, GNAI3, CA12, PLCD1, SAP18,
REEP4, THBS1, MXD4, AP3B1, CAPN2, FAR1, HNRNPA0, AK2, INHBE, PPARGC1A, RIPK4, ABHD2, PI4K2A, RAVER2, OPN3, ANKS3, UBAC2, FBXO32, GPS2, NUDT4B, MACO1, UTP25, PTP4A1, JPT2, SLC2A12,
TUBA1B, IGSF3, GM2A, POLD2, ARHGEF40, HDLBP, AMFR, AKIRIN1, CEND1, GGA2, CYB5R3, SLC25A21, CAMTA1, FLNC, RAB10, KCNJ12, AP2A1, POLR3E, DTL, NUAK1, IQCB1, EIF3B, NANOS1, RAB3B, IL21R,
FURIN, TMSB4X, C8orf88, CTSB, STIP1, PDZRN3, YES1, ZDHHC7, EEIG2, STAT5B, PSAT1, CEP131, SGSM3, RCAN2, AZIN1, PRKDC, PGP, PSMD12, GORASP2, CD320, SRPRA, GNA13, GBX2, TMA16, ANAPC2,
MIS12, BIRC3, HIP1, NXT2, RAB21, IMMT, EP300, CCT5, NRAS, LLGL1, PKN2, ATP6V1B2, GAS6, PLPP3, TMEM126B, HES6, PPDPF, NSFL1C, NACA, EMP2, OSGIN1, PLCD3, PHLDA2, MXRA7, PLPPR4,
ZNF106, ELP3, CBL, RNF216, KSR1, PDE12, MPND, REPS2, ATP23, GFOD1, MXD3, NRGN, PLEKHA3, COMMD8, HOMER1, CSNK1A1, HIF1A, SMG7, CWC27, PAWR, KAT2B, UBQLN1, HRAS, C1orf21, SARS1,
GPBP1, OSBPL10, SLC7A11, HOXC10, PEA15, RTN1, KCTD20, LRRFIP1, BNIP2, TMEM154, ALDH4A1, VAT1L, LDHB, ACSL6, XPO7, GXYLT2, MED13, SAA2, HERPUD2, ZRANB1, ZNF71, C19orf12, HIPK1, ALKBH5, PPP2R2A,
COX8A, ATMIN, LMTK2, SFRP1, KRT86, ERO1A, SSBP1, GRAP, FDFT1, BLMH, CILK1, SHOX2, NDRG1, DYSF, PARP1, PRKAA2, S1PR1, P4HB, KIF5B, UPF1, RPS6KB1, TSPO, STK39, FSD1, TWF2,
ZDHHC3, UBE2H, DYNLRB1, DYNLT3, DCTPP1, ADISSP, PPM1G, PPP2R5D, ETNK2, DNAJC1, PPP2CB, TRMT2A, PTPN1, DYNLL1, SLAIN2, KPNA6, EML1, IRF7, RPS2, CD24, MTHFD2, SOX9, JMY, SETX, SLTM,
PSMD2, DDI2, CALM1, PURB, NR2C2, C6orf89, LAGE3, SHB, MTDH, SKA3, IPO9, TK1, RNF11, RAB8B, NPLOC4, S100A10, SEC31A, CALU, KLHL24, PTDSS1, NECAP2, DENND1A, AHCYL2, CLTB, ZMYND11,
EFCAB14, UNC93B1, PSMC4, UBE2V2, ORAI2, DNMT1, STK10, AFAP1L1, ARMCX1, SLC25A1, CD44, HLA-E, NBEA, LRRC59, NRDC, TEAD1, CTBP1, DNPEP, BRMS1L, RASSF8, RAI14, FKBP3, USP43, RORA, LITAF,
LGALSL, CSDE1, MTMR4, LGALS8, SH3BP4, KCND1, SERP1, ERBIN, PSMC3IP, MMP16, QSER1, ENAH, MED26, RPS6KA2, D2HGDH, STT3B, DLST, MFN1, SND1, DDX46, HADH, CDC42EP3, CCDC163, NLRP1, ELAVL1,
DHX38, TMEM167B, POLGARF, ANKRD17, ARFIP2, NAGPA, HMGB2, ACSL3, FTSJ1, RARRES1, MAPRE1, VCP, ACSS2, MIA3, NXN, ZNF212, BET1L, MLEC, GINS2, UCP2, CSE1L, KCTD17, CSGALNACT1, PIP5K1A, ELAPOR2,
PPP6C, RRM2, MYO1E, ARHGEF19, ZNF706, PACSIN2, LRP12, UBE2G2, EIF5, SC5D, FAM20B, AHCYL1, ACTBL2, GPNMB, WNK1, SLC7A2, SLC46A1, ATP6V1G1, SNAP29, WWC2, DDIAS, NCOA1, SEPTIN3, BAD, TUBB4B,
SLC23A1, GZF1, COQ8A, SURF4, FERMT2, IFTAP, DKK1, B4GALT1, CDA, IGFBP3, GRK6, SLAIN1, TNFAIP1, HSP90AB1, CEP55, EIF4E, MAPK8IP1, ACTN4, IRS1, TEP1, HDAC11, MLST8, SPECC1L, SLC2A1, PLS1,
WDR1, DKK3, COQ2, UBXN4, PEBP1, SPCS3, CLK3, CDR2, PTTG1IP, DAPK3, EPHA2, DYNC2I2, MTMR10, FAN1

Study: GSE142210
